Organism: Homo sapiens
Source: Harmonizome dataset Tahoe Therapeutics Tahoe 100M Perturbation Atlas
Set type: drug perturbation
Association: gene-drug perturbation associations by differential expression of gene following drug perturbation
Measurement: gene expression by RNA-seq

Increased expression (100):
CLTC, NCOA3, HNRNPA2B1, NEDD4L, RPL23, FNDC3A, ITCH, RAB7A, SMYD3, HSP90AB1, CEMIP, TSC22D2, AHNAK, TBC1D8, LDHA, NDRG1, VCL, CEP250, ARIH1, ATAD2, ATP1A4, INTS6, PPP6R3, UBR5, ASCC3,
CSNK1A1, TRIO, PDLIM5, NABP1, LUC7L3, NPM1, LARP4B, LPP, ENO1, RUNX1, SMG1, ZSWIM6, IPO7, LIMCH1, TOP2A, KRT86, HUWE1, MYH9, ANKRD17, RPS3, GRB10, SHROOM3, SPAG9, SBF2, ATP2B1,
HNRNPC, MYL6, SLC7A2, MYOF, CREB5, PAWR, ERRFI1, YAP1, BAZ1A, MCL1, APP, MYO10, RABGEF1, DSCAM, HIPK2, PCBP2, EIF4A2, CTNNA1, SAMD4A, DENND5A, KRT8, PSMB3, RCOR1, ATF6, UBE2E2,
ECT2, SGMS1, ASPM, ACTN1, STK4, AZIN1, POU2F1, DTNA, AGO2, FAM168A, HSPA8, STOM, CEMIP2, HMGB2, EIF4A1, HIVEP2, STRN3, EXT1, YWHAG, TNFAIP8, NOTCH2, MACF1, PLK2, HELZ, DUSP16

Decreased expression (100):
- ZMYND8 (zinc finger MYND-type containing 8)
- PTMA (prothymosin alpha)
- HMGCS1 (3-hydroxy-3-methylglutaryl-CoA synthase 1)
- ERBB2 (erb-b2 receptor tyrosine kinase 2)
- SCD (stearoyl-CoA desaturase)
- YWHAB (tyrosine 3-monooxygenase/tryptophan 5-monooxygenase activation protein beta)
- ACACA (acetyl-CoA carboxylase alpha)
- PBX1 (PBX homeobox 1)
- ACSS2 (acyl-CoA synthetase short chain family member 2)
- FTH1 (ferritin heavy chain 1)
- RARRES1 (retinoic acid receptor responder 1)
- INPP4B (inositol polyphosphate-4-phosphatase type II B)
- RNF19A (ring finger protein 19A, RBR E3 ubiquitin protein ligase)
- ANKRD36C (ankyrin repeat domain 36C)
- RPL19 (ribosomal protein L19)
- LOC102724023 (glutamine amidotransferase class 1 domain containing 3B)
- ABCC3 (ATP binding cassette subfamily C member 3)
- S100A8 (S100 calcium binding protein A8)
- GRB7 (growth factor receptor bound protein 7)
- FBXL20 (F-box and leucine rich repeat protein 20)
- LASP1 (LIM and SH3 protein 1)
- TMSB10 (thymosin beta 10)
- MT2A (metallothionein 2A)
- TC2N (tandem C2 domains, nuclear)
- S100A9 (S100 calcium binding protein A9)
- THSD4 (thrombospondin type 1 domain containing 4)
- MLLT6 (MLLT6, PHD finger containing)
- TRPS1 (transcriptional repressor GATA binding 1)
- GAPDH (glyceraldehyde-3-phosphate dehydrogenase)
- FADS2 (fatty acid desaturase 2)
- RPLP1 (ribosomal protein lateral stalk subunit P1)
- MUC6 (mucin 6, oligomeric mucus/gel-forming (gene/pseudogene))
- RPS6 (ribosomal protein S6)
- MARCKS (myristoylated alanine rich protein kinase C substrate)
- GNAS (GNAS complex locus)
- CCND1 (cyclin D1)
- RPS29 (ribosomal protein S29)
- IL1RAPL2 (interleukin 1 receptor accessory protein like 2)
- SHANK2 (SH3 and multiple ankyrin repeat domains 2)
- RIMS2 (regulating synaptic membrane exocytosis 2)
- NAALADL2 (N-acetylated alpha-linked acidic dipeptidase like 2)
- ELF3 (E74 like ETS transcription factor 3)
- HLA-B (major histocompatibility complex, class I, B)
- OSMR (oncostatin M receptor)
- RPL35A (ribosomal protein L35a)
- FDPS (farnesyl diphosphate synthase)
- FASN (fatty acid synthase)
- TAOK3 (TAO kinase 3)
- ITFG1 (integrin alpha FG-GAP repeat containing 1)
- MDK (midkine)
- DYNLRB1 (dynein light chain roadblock-type 1)
- NCOA7 (nuclear receptor coactivator 7)
- TXNRD1 (thioredoxin reductase 1)
- IER3 (immediate early response 3)
- HSP90B1 (heat shock protein 90 beta family member 1)
- BCAS1 (brain enriched myelin associated protein 1)
- SERPINB4 (serpin family B member 4)
- BCAS3 (BCAS3 microtubule associated cell migration factor)
- INSIG1 (insulin induced gene 1)
- SMIM14 (small integral membrane protein 14)
- ZNF217 (zinc finger protein 217)
- BPTF (bromodomain PHD finger transcription factor)
- SERPINB3 (serpin family B member 3)
- TMC5 (transmembrane channel like 5)
- STAU1 (staufen double-stranded RNA binding protein 1)
- EIF2AK1 (eukaryotic translation initiation factor 2 alpha kinase 1)
- PLCB1 (phospholipase C beta 1)
- RAB27B (RAB27B, member RAS oncogene family)
- IDI1 (isopentenyl-diphosphate delta isomerase 1)
- RPL8 (ribosomal protein L8)
- TNS3 (tensin 3)
- TMEM45B (transmembrane protein 45B)
- DSTN (destrin, actin depolymerizing factor)
- RPL34 (ribosomal protein L34)
- HSP90AA1 (heat shock protein 90 alpha family class A member 1)
- SAMD12 (sterile alpha motif domain containing 12)
- AGR2 (anterior gradient 2, protein disulphide isomerase family member)
- TMSB4X (thymosin beta 4 X-linked)
- KAZN (kazrin, periplakin interacting protein)
- GDPD1 (glycerophosphodiester phosphodiesterase domain containing 1)
- HMGB1 (high mobility group box 1)
- SERPINA3 (serpin family A member 3)
- RRBP1 (ribosome binding protein 1)
- LGALS12 (galectin 12)
- RPS15 (ribosomal protein S15)
- SLC38A1 (solute carrier family 38 member 1)
- ARHGAP29 (Rho GTPase activating protein 29)
- CCNI (cyclin I)
- S100A14 (S100 calcium binding protein A14)
- PPDPF (pancreatic progenitor cell differentiation and proliferation factor)
- NFKBIZ (NFKB inhibitor zeta)
- B2M (beta-2-microglobulin)
- CEACAM6 (CEA cell adhesion molecule 6)
- SEMA3C (semaphorin 3C)
- CCSER1 (coiled-coil serine rich protein 1)
- SLFN5 (schlafen family member 5)
- RHPN2 (rhophilin Rho GTPase binding protein 2)
- PIK3R3 (phosphoinositide-3-kinase regulatory subunit 3)
- HSPA5 (heat shock protein family A (Hsp70) member 5)
- ARHGEF38 (Rho guanine nucleotide exchange factor 38)

Gene set: Norepinephrine (hydrochloride)_BT-474
Norepinephrine (hydrochloride) perturbation in BT-474 cell line (Tahoe Therapeutics)
